# Pralidoxime Chloride-48 mg/kg in Saline-Rat-Heart-1d

Organism: Rattus norvegicus
Source: Enrichr library DrugMatrix
Set type: genes differentially expressed in rat or human cells and tissues after a compound
Resource: https://ntp.niehs.nih.gov/drugmatrix/

Up-regulated or higher (267):
Hspb8 Prpf6 Cxcl1 C1qa Rpp30 Mylk3 Atp5pb Myadm Tnfrsf12a Dhrs7c Tle5 Junb RGD1563521 Col6a1 Tns1 Trpc4ap Rnf10 Rpl39 Brd2 Gask1b Lamb2 Anxa1 Lsp1 Ttc1 Clk4
Trim63 Tgm2 Arhgap21 Chd4 Postn Jun Hipk1 Tppp3 Id3 Akr1b1 Slc4a3 Kmt5c Itm2c Anxa5 Hip1 Arap1 LOC494529 Lix1l Xirp1 Retsat Ctsd Rpl10a Actn2 Slc25a3 Med25
Cops4 Tagln2 Ackr3 Dkk3 Mrps25 Rhot1 Mbd3 Nedd4 Tm9sf2 Ltbp4 Plec Plcg1 Acsl1 Cryab Ldhal1 Lamp1 Flna Marchf6 Niban2 Pttg1ip Fkbp1a Myh9 Cavin3 Psmd3 Sdhb
Ccdc80 Kansl2 Fbh1 Ldb3 Sf3b2 Slc6a8 Got2 Emc10 Rack1 Fos Slc2a4 Ctsh Gga3 Tuba1b Lzts2 Scn1b Atp5mc2 Copb2 Coa5 Igfbp5 Csrp1 Tmem38a Serf2 Golga4 Cog2
Fbxw11 Pdlim3 Pcolce Atp5f1d Ddx1 Ptgis Slc25a20 Gadd45a Hadh Tob2 Cox5a Man1c1 Ap2m1 Npm1 Snx3 Ckm Tubb4b Glyr1 Ehd2 Rps6 Numa1 Htra1 Phlda3 Penk Rrad
Kat2b Abi3bp Mfap5 Apoe Cd74 Ccdc47 Hipk2 Atf3 Parl Htra3 Sln Psmd11 Gsap Egr2 Alas2 Rarres2 Mybpc3 Oxa1l Agrn Dab2ip Sytl2 Ctbp1 Copz1 Hspa8 Ier2
Kdelr1 Glmp Cited4 Gda Psma1 Ldha Bsg Wbp2 LOC100125365 Rpl12 Dsp Ppp1r18 Ndufa10l1 Pdlim1 Smad5 Clu Ndufb10 Poglut3 Ube2z Abra Dennd5a Adamts1 Tmcc2 Cx3cl1 Ncoa1
Acvrl1 Puf60 Zeb1 Hrc Ndufs7 Sparc Btg2 Ypel3 Plekhg5 Shank3 Npc2 Kmt2b Akr1a1 S100a4 Agl Plxnb1 Bckdhb Cd63 Trim28 P4ha2 Zfp36l2 Tatdn2 Zfp36l1 Anapc2 Vim
Rtn4 Obscn Prdx2 Cbx6 Csrp3 Pmvk Ak3 Acta1 Rpl6 Per1 Klf4 Cfl1 S100a16 Rnf7 Ptgfrn Col6a3 Adprhl1 Sgcb Tpm2 Fhl1 Ccl2 Vegfa Rbpms2 Col5a1 Csde1
Rpl10 Baz1b Fgl2 Sptbn1 Notch1 Dlc1 Tln1 Enc1 Cdipt Laptm4b Bag3 Sparcl1 Txnip Hspb6 Srsf5 Acta2 Aoc3 Ucp2 Rhog Clic2 Arid2 Idh3g Rela Herpud1 Zfp36
Fhl2 Trim35 Eif4a1 Ccn2 Cisd1 Loxl1 Tgfb3 Adamtsl4 Eln Pgk1 Lrp1 Mrfap1 Adgre5 Tagln Col4a1 Dync1li2 Itgb1bp2

Down-regulated or lower (333):
Pcca, Cpt1b, Rpl29, Lypla1, Atp5f1a, Napa, Selenop, Usp5, Selenof, Suclg1, Bpnt1, Uqcrh, Ciao2a, Rps8, Pcbp1, Rpl32, Bmi1, Snrnp27, Cdc5l, Chpt1, Cox15, Mrps28, Chordc1, Egln1, Aldh6a1,
Hsbp1, Cox14, Acot13, Spop, Txn1, Hsd17b10, Slc4a1ap, Tmem11, Card19, Tomm22, Krcc1, Psenen, Ece1, Pxdn, Tpm1, Rps17, Kars1, Acadm, Cct2, Zc3h15-ps3, Hk1, Sypl1, Memo1, Dusp3, Stard7,
Anp32e, Cpd, Sdcbp, Itgb1, Plpp3, Gbe1, Hadhb, Lamtor4, Zfp638, Hnrnpk, Ankrd10, Pfdn2, Prkar1a, Nlgn2, St3gal6, Gtf2h5, Pde4dip, Irf9, Ltap1, Ryk, Mtmr2, Retreg1, Ybx1, Ptcd3, Txndc15,
Tcp11l2, Hmga2, Btbd1, Nme2, RT1-Da, Hypk, Pdcd6, Anpep, Pacc1, Timm10, Eif4e, Bzw2, Adsl, Dars1, Popdc2, Ptpn11, Sert1, Rps3a, Chchd3, Vdac2, Wdr1, Tspan3, Hao2, Adora3, Banf1,
Ywhae, Ndufb8, Tfam, Mtx2, Timm21, Ddit4l, Ehd4, Fabp4, Mrpl45, Atp5f1c, Ubl3, Mcrip2, Hrg, Atp5mf, Klc1, Pgam1, Psmb7, Vps51, Ldhb, Dusp7, Atp6v0b, Mdh1, Zfp541, Lmod2, Tfrc,
Rasl10b, Cox8b, Ndufb7, Tnni3, Ndufb5, Fam162a, Pabir1, Rps20, Pofut2, Ndufaf8, Kgd4, Lgals1, Nrbp2, Lgalsl, Pxmp2, Mgp, Ndfip1, LOC100910558, Cav3, Inpp5a, Serpina3c, Mtfp1, Mrpl41, Ppp1cb, Tmem134,
Tomm20, Coq7, Ndufs2, Msl3, Clpx, Slc35f5, Luc7l2, Mfn1, Araf, Atp5mc3, Vdac3, Cs, Sdf4, Kcna2, Mag, Wdr83os, Prps1, Tpbg, Rpsa, Ndufb11, Fez2, Eef1b2, Gnpat, Clta, Sorbs2,
G3bp2, Ndufa3, Rab21, Sulf2, Acadl, Ube2j2, Rps7-ps20, Pcsk7, Atp5mc1, Ndufv2, Tbca, Hibadh, Klhl7, Fam89b, Mcee, Psma5, Gc, Alkbh3, Stau2, Ivd, Tacr1, Ldaf1, Ilk, Sub1, Slc30a9,
Pccb, Pfdn1, Prxl2b, Rpl23, Gabarap, Mrps5, Tmem256, Fyttd1, Tubb5, Faap24, Auh, Mrpl27, Mdh2, Arl6ip5, Cmbl, Mif, Sorbs1, Cox7b, Ran, Ppp2cb, Rpl35a, Timm17a, Qki, Nop10, Nptxr,
Fmc1, Babam2, Ybx3, Hmgb1, Tfb2m, Tnfsf12, Emc6, Fundc1, Ibsp, Chmp5, Mgat3, Icam1, Rps5, Pln, Tgoln2, Zfand6, Psmb4, Rps10, Inhbe, Hspa5, Folr1, Eif3h, Smap2, Eef1g, Rps19,
Amfr, Rnase4, Chst10, Baat, Cox6a2, Mrpl4, Napg, Nudt7, Prph, Ciao2b, Cox17, Idh3a, Atp1b1, Iqsec2, Actr10, Cdc42, Psma2, Mrps30, Sdhd, Churc1, Pck1, Bag1, Asic3, Ttc7b, Mpc1,
Cycs, Etfb, Ghdc, Tpt1, Acat1, Acadvl, Selenoh, Kcnt1, Txlnb, Plaat3, Rhoa, Mrpl30, Alb, Mrps7, Scp2, Scn4a, Ccng1, Dnajc15, Rbbp7, Glul, Trappc13, Pklr, Son, Apoc1, Pitrm1,
Fam111a, Tmod1, Depp1, Mrpl53, Mrps33, Fth1, Timm23, Dlat, Ankrd13c, Hspe1, Nudt3, Apoo, Micos10, Myl3, Ugp2, Glod5, Ndufs6, C1qbp, Cul3, Tmem126a, Ppif, Dram2, Hdip1, Cops2, Dync1i2,
Atosb, Hikeshi, Esd, Kpna3, Podxl, Mrps35, Rbm18, Rbis
